Set: CPC002 HCC515 6H-pp 2-10.0
Species: Homo sapiens
Database: Enrichr library LINCS L1000 Chem Pert
Set type: genes differentially expressed after treatment with a drug or compound
Resource: https://clue.io/

Up-regulated or higher (52):
- ABHD2 (abhydrolase domain containing 2, acylglycerol lipase)
- AKAP13 (A-kinase anchoring protein 13)
- COQ8A (coenzyme Q8A)
- CD86 (CD86 molecule)
- SEC61A2 (SEC61 translocon subunit alpha 2)
- CAPZA2 (capping actin protein of muscle Z-line subunit alpha 2)
- EPS8L1 (EPS8 signaling adaptor L1)
- IL16 (interleukin 16)
- CBLL1 (Cbl proto-oncogene like 1)
- BGN (biglycan)
- CCNC (cyclin C)
- ZWILCH (zwilch kinetochore protein)
- ADRA1A (adrenoceptor alpha 1A)
- BICD2 (BICD cargo adaptor 2)
- EHD1 (EH domain containing 1)
- ULK2 (unc-51 like autophagy activating kinase 2)
- PPP1R17 (protein phosphatase 1 regulatory subunit 17)
- PGRMC1 (progesterone receptor membrane component 1)
- DUSP7 (dual specificity phosphatase 7)
- GNL3L (G protein nucleolar 3 like)
- ZSCAN2 (zinc finger and SCAN domain containing 2)
- ZSWIM1 (zinc finger SWIM-type containing 1)
- ZWINT (ZW10 interacting kinetochore protein)
- KCNK5 (potassium two pore domain channel subfamily K member 5)
- ASXL2 (ASXL transcriptional regulator 2)
- MYO1F (myosin IF)
- CHML (CHM like Rab escort protein)
- ASB4 (ankyrin repeat and SOCS box containing 4)
- NR0B2 (nuclear receptor subfamily 0 group B member 2)
- HNRNPH2 (heterogeneous nuclear ribonucleoprotein H2)
- DNAI2 (dynein axonemal intermediate chain 2)
- CCHCR1 (coiled-coil alpha-helical rod protein 1)
- CNPPD1 (cyclin Pas1/PHO80 domain containing 1)
- HMGA2 (high mobility group AT-hook 2)
- LMBR1L (limb development membrane protein 1 like)
- ZSCAN5A (zinc finger and SCAN domain containing 5A)
- CENPN (centromere protein N)
- PAPPA2 (pappalysin 2)
- EYA2 (EYA transcriptional coactivator and phosphatase 2)
- CDC42 (cell division cycle 42)
- CD8A (CD8 subunit alpha)
- KCNJ12 (potassium inwardly rectifying channel subfamily J member 12)
- NUP214 (nucleoporin 214)
- TAFAZZIN (tafazzin, phospholipid-lysophospholipid transacylase)
- CRB1 (crumbs cell polarity complex component 1)
- EDA (ectodysplasin A)
- CCDC25 (coiled-coil domain containing 25)
- AZGP1P1 (AZGP1 pseudogene 1)
- PDIA5 (protein disulfide isomerase family A member 5)
- ZSCAN18 (zinc finger and SCAN domain containing 18)
- ITGB5 (integrin subunit beta 5)
- DPT (dermatopontin)

Down-regulated or lower (65):
- ABCA5 (ATP binding cassette subfamily A member 5)
- ABCA6 (ATP binding cassette subfamily A member 6)
- ADAM12 (ADAM metallopeptidase domain 12)
- AKR1B1 (aldo-keto reductase family 1 member B)
- ANGPTL2 (angiopoietin like 2)
- AP3S2 (adaptor related protein complex 3 subunit sigma 2)
- APBB2 (amyloid beta precursor protein binding family B member 2)
- APOE (apolipoprotein E)
- ARHGAP25 (Rho GTPase activating protein 25)
- ARHGAP28 (Rho GTPase activating protein 28)
- ARSD (arylsulfatase D)
- ASB1 (ankyrin repeat and SOCS box containing 1)
- ATP11A (ATPase phospholipid transporting 11A)
- ATP2C1 (ATPase secretory pathway Ca2+ transporting 1)
- BCLAF1 (BCL2 associated transcription factor 1)
- CA4 (carbonic anhydrase 4)
- CAPN10 (calpain 10)
- CARMIL1 (capping protein regulator and myosin 1 linker 1)
- CCDC30 (coiled-coil domain containing 30)
- CCR9 (C-C motif chemokine receptor 9)
- CDC27 (cell division cycle 27)
- CDC40 (cell division cycle 40)
- CEP131 (centrosomal protein 131)
- CEP85 (centrosomal protein 85)
- CHD8 (chromodomain helicase DNA binding protein 8)
- CHMP1B (charged multivesicular body protein 1B)
- CYP3A43 (cytochrome P450 family 3 subfamily A member 43)
- DKK3 (dickkopf Wnt signaling pathway inhibitor 3)
- DOC2B (double C2 domain beta)
- DPP6 (dipeptidyl peptidase like 6)
- DTNB (dystrobrevin beta)
- EIF4E2 (eukaryotic translation initiation factor 4E family member 2)
- EMC7 (ER membrane protein complex subunit 7)
- FAM149B1 (family with sequence similarity 149 member B1)
- FAM153A (family with sequence similarity 153 member A)
- FOXO1 (forkhead box O1)
- GLP2R (glucagon like peptide 2 receptor)
- GMCL1 (germ cell-less 1, spermatogenesis associated)
- GMNN (geminin DNA replication inhibitor)
- HDAC6 (histone deacetylase 6)
- HLA-DMA (major histocompatibility complex, class II, DM alpha)
- HLA-DRA (major histocompatibility complex, class II, DR alpha)
- HNRNPAB (heterogeneous nuclear ribonucleoprotein A/B)
- HOMER2 (homer scaffold protein 2)
- HTR3A (5-hydroxytryptamine receptor 3A)
- HTR5A (5-hydroxytryptamine receptor 5A)
- IGFBP1 (insulin like growth factor binding protein 1)
- JPT2 (Jupiter microtubule associated homolog 2)
- KDM3A (lysine demethylase 3A)
- LINC01565 (long independently transcribed non-coding RNA 1565)
- LIPA (lipase A, lysosomal acid type)
- NALF1 (NALCN channel auxiliary factor 1)
- NPAS2 (neuronal PAS domain protein 2)
- POLR1HASP (POLR1H antisense, pseudogene)
- RFC5 (replication factor C subunit 5)
- SCP2 (sterol carrier protein 2)
- SH3BP5 (SH3 domain binding protein 5)
- TAF6 (TATA-box binding protein associated factor 6)
- ZNF839 (zinc finger protein 839)
- ZNF84 (zinc finger protein 84)
- ZNF93 (zinc finger protein 93)
- ZNHIT1 (zinc finger HIT-type containing 1)
- ZNRF4 (zinc and ring finger 4)
- ZP2 (zona pellucida glycoprotein 2)
- ZRSR2 (zinc finger CCCH-type, RNA binding motif and serine/arginine rich 2)
